CPC010 HEPG2 6H-geldanamycin-10.0
Homo sapiens, Enrichr library LINCS L1000 Chem Pert

Set type: genes differentially expressed after treatment with a drug or compound
Resource: https://clue.io/

Up-regulated or higher (58):
NR4A2, AAK1, DICER1, CENPC, PPP1R14B, KAT8, FSCN1, NRP2, CDH3, CDHR1, BSPRY, H2BC8, TBC1D1, KCNK5, PKP3, ATP11B, CLEC1B, IER3IP1, IGHM, RBM15B, CTBP2, CCL25, CASP8, RPL18, PRKAG2,
RITA1, PPP1R13L, HSPH1, NREP, NTRK2, ERLIN1, JUN, HNRNPH2, PHGDH, NR2E3, RFC2, CRTAP, HSP90B1, TUBB6, PCLAF, PKLR, PRB1, ZNF586, CORO1A, CD80, AGRN, ALDOA, EML3, NOX4, MELK,
ACSF2, ALDH9A1, PTMA, RFX1, HIGD2A, ASGR1, ERG, EPN2

Down-regulated or lower (49):
- ABCC3 (ATP binding cassette subfamily C member 3)
- ADM (adrenomedullin)
- AFM (afamin)
- AGL (amylo-alpha-1,6-glucosidase and 4-alpha-glucanotransferase)
- ARHGEF17 (Rho guanine nucleotide exchange factor 17)
- ARID3B (AT-rich interaction domain 3B)
- ARID4B (AT-rich interaction domain 4B)
- ARIH2 (ariadne RBR E3 ubiquitin protein ligase 2)
- ASB4 (ankyrin repeat and SOCS box containing 4)
- ASGR2 (asialoglycoprotein receptor 2)
- ATG12 (autophagy related 12)
- ATP6V1D (ATPase H+ transporting V1 subunit D)
- ATXN10 (ataxin 10)
- BBIP1 (BBSome interacting protein 1)
- BCLAF1 (BCL2 associated transcription factor 1)
- BGN (biglycan)
- BMP15 (bone morphogenetic protein 15)
- BUB1 (BUB1 mitotic checkpoint serine/threonine kinase)
- CACNB2 (calcium voltage-gated channel auxiliary subunit beta 2)
- CARMIL1 (capping protein regulator and myosin 1 linker 1)
- CDC45 (cell division cycle 45)
- CDH2 (cadherin 2)
- CDK6 (cyclin dependent kinase 6)
- CTNNA1 (catenin alpha 1)
- DAG1 (dystroglycan 1)
- DIPK2B (divergent protein kinase domain 2B)
- DMPK (DM1 protein kinase)
- DR1 (down-regulator of transcription 1)
- EPHA3 (EPH receptor A3)
- EPS15 (epidermal growth factor receptor pathway substrate 15)
- ERG28 (ergosterol biosynthesis 28 homolog)
- FGA (fibrinogen alpha chain)
- GNPDA1 (glucosamine-6-phosphate deaminase 1)
- GTF2E2 (general transcription factor IIE subunit 2)
- HEATR1 (HEAT repeat containing 1)
- HLA-DRA (major histocompatibility complex, class II, DR alpha)
- HNRNPL (heterogeneous nuclear ribonucleoprotein L)
- IKBKE (inhibitor of nuclear factor kappa B kinase subunit epsilon)
- ITCH (itchy E3 ubiquitin protein ligase)
- KCTD12 (potassium channel tetramerization domain containing 12)
- KDM3B (lysine demethylase 3B)
- MTERF3 (mitochondrial transcription termination factor 3)
- NRF1 (nuclear respiratory factor 1)
- NTRK2 (neurotrophic receptor tyrosine kinase 2)
- PLK1 (polo like kinase 1)
- UTP25 (UTP25 small subunit processome component)
- VCL (vinculin)
- ZSCAN12 (zinc finger and SCAN domain containing 12)
- ZYX (zyxin)
